Organism: Homo sapiens
Source: CM4AI KOLF21J CRISPRi Gene Perturbation Atlas, Harmonizome

Up-regulated genes (235):
ABCC9, ABLIM3, ACOT12, ACVRL1, ADAMTS15, ADRB3, AGR2, AGR3, AKAP3, ALOXE3, ALX4, ANKRD55, AOC1, APOL6, ARSB, ART1, ASB10, ATG9B, ATP2B3, AZGP1, B3GALT2, B3GNT3, BIRC7, BMP3, C1orf105,
C20orf202, C8orf74, CACNG1, CAMK2B, CCDC17, CCDC38, CCDC9B, CD180, CD209, CD34, CDH10, CDHR4, CELA3A, CENPH, CEP295NL, CHPF, CHRM4, CLCNKB, CLDN22, CNR2, CNTNAP4, COL19A1, COL8A2, CPEB4, CRHBP,
CSF1R, CST7, CXCR5, CYP2C18, CYTH4, DEFB131A, DEFB135, DGKQ, DLX2, DNAJC2, DNASE1L2, DOK2, DRGX, EDDM3A, EIF3CL, FAAP20, FAM216B, FAM222A, FAM240C, FCN3, FGD2, FGR, FNDC11, FOLR2, FOSB,
FOXI3, GABRA1, GABRR1, GDNF, GH1, GJB5, GLA, GNA15, GNRH1, GP1BB, GPBP1, GPHA2, GPR150, GPR26, GRIN1, HBM, HDGFL1, HOXD10, HTR3B, HTR4, ICAM1, IGFL3, IL12A, IL17D, IL40,
IRF4, ITGAL, KCNA6, KCNA7, KCNIP1, KCNJ10, KCNK2, KCNMB1, KCTD1, KIF19, KISS1R, LDAF1, LDHAL6A, LEUTX, LGALS12, LGALS4, LGR6, LHFPL7, LRRTM1, LRTM3, LY96, MAB21L1, MAGED4, MBD4, MEPE,
METTL16, MGAT4D, MIEF2, MNX1, MSANTD7, MYF6, NAB2, NANOGNB, NDUFA11, NDUFC2, NIFK, NKPD1, NLK, NMBR, NOTCH2NLR, NSG1, NT5C1A, NUTM2D, OCM, OR2T8, OR52N4, P2RY13, PACSIN1, PAX4, PECAM1,
PIGZ, PKP1, PLEK2, PLN, PNLIPRP1, PNLIPRP2, PNMA8C, PON3, PPBP, PPY, PRR29, PRSS36, PRSS41, PSD2, PTGER1, RAMACL, RBP4, RD3, RGPD4, RHAG, RHEX, RIMKLB, RNF13, RNF39, RNF5,
RNPEP, RORC, RPL3L, RPL7L1, RPS6KA4, SCARB1, SCIN, SEC14L3, SELP, SHC2, SHOX, SIM2, SIRT3, SLC16A8, SLC22A14, SLC22A16, SLC24A4, SLC25A37, SLC26A9, SLC35F4, SLC5A8, SLC6A20, SLC6A8, SLC9A2, SMIM5,
SNAI2, SNX2, SPAG8, SPDYE4, SPRR2F, ST6GALNAC1, TAF9B, TBX22, TBX3, TBX5, TEX38, TG, TIMM8A, TMEM259, TNNT2, TOMM20L, TP63, TSN, TTLL2, TWIST1, UBXN10, UMAD1, USP26, USP50, VCX3B,
VWA5B1, WDR87, WFDC6, XCR1, XPO1, ZC3H12A, ZNF20, ZNF285, ZNF408, ZNF467

Silenced gene: ATP5F1A
